# CPC019 HEPG2 6H-BRD-K49010888-10.0

Organism: Homo sapiens
Source: Enrichr library LINCS L1000 Chem Pert
Set type: genes differentially expressed after treatment with a drug or compound
Resource: https://clue.io/

Up-regulated or higher (89):
- IL11RA (interleukin 11 receptor subunit alpha)
- IL12A (interleukin 12A)
- ERG28 (ergosterol biosynthesis 28 homolog)
- INHBE (inhibin subunit beta E)
- FASTKD1 (FASTK mitochondrial RNA regulator 1)
- BAIAP2 (BAR/IMD domain containing adaptor protein 2)
- DHX38 (DEAH-box helicase 38)
- CLN8 (CLN8 transmembrane ER and ERGIC protein)
- MARS1 (methionyl-tRNA synthetase 1)
- C5 (complement C5)
- CDC14B (cell division cycle 14B)
- DEXI (Dexi homolog)
- APMAP (adipocyte plasma membrane associated protein)
- ZNF821 (zinc finger protein 821)
- COL1A1 (collagen type I alpha 1 chain)
- AP3S2 (adaptor related protein complex 3 subunit sigma 2)
- DNAJB4 (DnaJ heat shock protein family (Hsp40) member B4)
- KDM4B (lysine demethylase 4B)
- DPT (dermatopontin)
- ATP5PO (ATP synthase peripheral stalk subunit OSCP)
- GUF1 (GTP binding elongation factor GUF1)
- ZNF132 (zinc finger protein 132)
- CCL25 (C-C motif chemokine ligand 25)
- BRD3OS (BRD3 opposite strand)
- CCNA2 (cyclin A2)
- PATJ (PATJ crumbs cell polarity complex component)
- ENPP1 (ectonucleotide pyrophosphatase/phosphodiesterase 1)
- IGF1R (insulin like growth factor 1 receptor)
- KCNQ1 (potassium voltage-gated channel subfamily Q member 1)
- KLHL26 (kelch like family member 26)
- CLPP (caseinolytic mitochondrial matrix peptidase proteolytic subunit)
- IPO7 (importin 7)
- NUDT21 (nudix hydrolase 21)
- GABRP (gamma-aminobutyric acid type A receptor subunit pi)
- YME1L1 (YME1 like 1 ATPase)
- TAPBPL (TAP binding protein like)
- CBLL1 (Cbl proto-oncogene like 1)
- PRDM5 (PR/SET domain 5)
- HLA-DRA (major histocompatibility complex, class II, DR alpha)
- KIF18B (kinesin family member 18B)
- IL17RC (interleukin 17 receptor C)
- CLCA2 (chloride channel accessory 2)
- ALG12 (ALG12 alpha-1,6-mannosyltransferase)
- DICER1 (dicer 1, ribonuclease III)
- EPB41L1 (erythrocyte membrane protein band 4.1 like 1)
- DNAJC16 (DnaJ heat shock protein family (Hsp40) member C16)
- OXA1L (OXA1L mitochondrial inner membrane insertase)
- AGPAT1 (1-acylglycerol-3-phosphate O-acyltransferase 1)
- ABCA5 (ATP binding cassette subfamily A member 5)
- ITGA2B (integrin subunit alpha 2b)
- TMEM230 (transmembrane protein 230)
- ADH5 (alcohol dehydrogenase 5 (class III), chi polypeptide)
- NMT1 (N-myristoyltransferase 1)
- ADCY9 (adenylate cyclase 9)
- FZR1 (fizzy and cell division cycle 20 related 1)
- IFT81 (intraflagellar transport 81)
- JAK3 (Janus kinase 3)
- ACTL7A (actin like 7A)
- GSDME (gasdermin E)
- ATXN2L (ataxin 2 like)
- IGHM (immunoglobulin heavy constant mu)
- CA14 (carbonic anhydrase 14)
- HSD17B11 (hydroxysteroid 17-beta dehydrogenase 11)
- AMOT (angiomotin)
- PDGFRL (platelet derived growth factor receptor like)
- INVS (inversin)
- TBC1D1 (TBC1 domain family member 1)
- HNRNPA3 (heterogeneous nuclear ribonucleoprotein A3)
- KLK3 (kallikrein related peptidase 3)
- ZWILCH (zwilch kinetochore protein)
- CEP104 (centrosomal protein 104)
- ATAD2 (ATPase family AAA domain containing 2)
- NRP1 (neuropilin 1)
- RNF34 (ring finger protein 34)
- TGFB2 (transforming growth factor beta 2)
- B9D2 (B9 domain containing 2)
- ACAA2 (acetyl-CoA acyltransferase 2)
- RSU1 (Ras suppressor protein 1)
- NPY (neuropeptide Y)
- CYP51A1 (cytochrome P450 family 51 subfamily A member 1)
- CD33 (CD33 molecule)
- ARID4B (AT-rich interaction domain 4B)
- DDB2 (damage specific DNA binding protein 2)
- GRM4 (glutamate metabotropic receptor 4)
- FBXO21 (F-box protein 21)
- TM4SF1 (transmembrane 4 L six family member 1)
- INF2 (inverted formin 2)
- JUN (Jun proto-oncogene, AP-1 transcription factor subunit)
- B4GALT7 (beta-1,4-galactosyltransferase 7)

Down-regulated or lower (27):
ADCY2, AGTR1, ALDOA, APBB2, CCND3, CDK10, CEBPD, CLEC1B, CTSD, CXCR5, DPP6, DTNB, ECEL1, EED, FMO2, HCG4B, ICAM1, MAN2B1, NFKBIA, PCLAF, PDE4DIP, PLEKHH3, PPWD1, RAB11FIP2, RNH1,
TASOR2, TSPOAP1
